# CPC001 VCAP 24H-ikk 16-10.0

Organism: Homo sapiens
Source: Enrichr library LINCS L1000 Chem Pert
Set type: genes differentially expressed after treatment with a drug or compound
Resource: https://clue.io/

Up-regulated or higher (69):
ZNF787, SLC3A2, TDRD3, ZNHIT2, RPA1, FUS, SRC, AQP1, BET1, NPM1, RANBP9, PCDH1, FFAR2, QKI, NUDT9, NQO2, COX7B, NHLRC2, VAPB, ZNHIT3, LMO4, SLC22A1, PRX, PRG4, ZNHIT6,
BMP8A, RPAIN, NOX1, FGA, SQLE, RHO, ACO2, SPPL2B, NPEPL1, TEAD3, RFPL2, APLNR, SLC30A10, CCKBR, NUP85, CDKN2D, KCNK1, KBTBD11, SOD2, PPARG, CD53, ZNF79, TBC1D31, RFX1, GABRB3,
ZNF821, EDEM2, EPOR, COLGALT2, ATP2B1, AKT1, DPF2, FBXO9, DPT, ITPKA, SLC29A1, PLXDC1, ADCY2, ZNF783, SNX11, CD55, DSG2, ARHGEF17, TCP11L1

Down-regulated or lower (86):
P2RY13, HMBS, CACNG1, OXCT1, STXBP1, FERMT2, ACSBG1, APOE, DUSP3, ITGB5, ATP2C1, ADGRE3, BID, CETN3, GJB5, TRAM2, GABRG2, CAPN6, AGK, SERPINA6, MMP1, ME2, AKR1C1, CALY, PRKACA,
CES3, ANO10, DNAJC9, ACTB, MOG, RAB27A, GUK1, GPR161, ADGRA2, IKBKE, PLS1, C1orf56, CCND3, CNOT4, KCNJ14, KCNJ13, DDX5, KRIT1, TRAPPC14, FLJ11292, TMEM267, DCAKD, NUP210, ATP6V1D, TFDP1,
MBNL2, BCL6, ACOT7, ABCE1, KRT12, PAFAH1B1, APEH, ATF7IP, CEP85, ACSL5, ATP2B4, GUCY1A2, CYP1A1, GPX7, IL1B, AP5S1, CASP2, NRIP1, CCDC144A, ATP6V0A1, AURKA, PTPRC, GPR85, DAXX, GNAS,
FOLH1, CYP2C9, BCAT1, ASGR1, AFF1, KYAT3, EED, TRAPPC6A, GFI1B, ARHGAP25, ARL1
